Organism: Homo sapiens
Source: Enrichr library LINCS L1000 Chem Pert
Set type: genes differentially expressed after treatment with a drug or compound
Resource: https://clue.io/

Up-regulated or higher (139):
AHCYL2, PRY, IGHM, DNTTIP2, LPCAT4, IPO9, NPM1, GUF1, TEAD3, NPBWR2, LOC100505960, PMPCA, IPPK, CREBL2, EPS8L1, ATP6V0E1, CCR9, FZR1, CD8B, KCNQ2, ITGB3, MAPRE3, FZD3, NRG1, DLEC1,
QKI, ZKSCAN4, SPICE1, GPR31, ITGA5, FOXI1, SRC, CCL5, KBTBD11, ITIH3, EIF4B, CEP57, AQP9, COL4A1, ZNF780B, KRIT1, CCND2, NR0B1, KCNK7, TGFB3, PRPF8, GIT2, TGM2, RAD50, RARB,
RASA1, GMNN, RB1, EFHD1, GNL3L, ITPKA, KLHL27, WASHC3, RTN3, DTL, XK, FKBP1A, ZRSR2, PMS2P5, C6orf62, BMAL1, SLC35A1, APOA1, PMP22, MBNL1, IMPG1, KDM6A, NFIB, ADCY2, ST3GAL6,
CEP104, UCP3, ZNF451, KAT7, GPRASP3, DPF2, GNL2, SEC63, PPP1R14B, OLFML2B, CCKBR, CNDP2, CHKB, ALDH7A1, JMJD7, TM4SF1, KPNB1, FAM234B, TOX4, E2F3, FUBP1, DBP, SPINK2, CPNE3, HSD17B10,
MIS18A, ANAPC5, ALDH3B1, NR0B2, AGO2, SLC11A2, KRT84, SOD2, ATN1, MAU2, AAK1, KHDRBS3, STUM, TMEM144, KIAA0485, ETF1, CDK19, FSD1, EHMT1, LOX, FMO5, PLA2G2E, AKAP13, FZD2, APOOL,
LMX1B, KHDC4, ABI2, ZNF365, NR2F6, GABBR2, MARS1, KCNMA1, ATP6V0A1, TELO2, KIF22, CENPN, AP2S1, BLZF1

Down-regulated or lower (71):
- ABCG4 (ATP binding cassette subfamily G member 4)
- ACSBG1 (acyl-CoA synthetase bubblegum family member 1)
- ACYP2 (acylphosphatase 2)
- ADARB1 (adenosine deaminase RNA specific B1)
- ADH7 (alcohol dehydrogenase 7 (class IV), mu or sigma polypeptide)
- AGK (acylglycerol kinase)
- ALDH9A1 (aldehyde dehydrogenase 9 family member A1)
- ALDOA (aldolase, fructose-bisphosphate A)
- ALX3 (ALX homeobox 3)
- ANKRA2 (ankyrin repeat family A member 2)
- AP1S1 (adaptor related protein complex 1 subunit sigma 1)
- AP1S2 (adaptor related protein complex 1 subunit sigma 2)
- ARHGAP25 (Rho GTPase activating protein 25)
- ARHGAP35 (Rho GTPase activating protein 35)
- ASAP3 (ArfGAP with SH3 domain, ankyrin repeat and PH domain 3)
- ASF1A (anti-silencing function 1A histone chaperone)
- ASPH (aspartate beta-hydroxylase)
- ATP2C1 (ATPase secretory pathway Ca2+ transporting 1)
- ATP5F1D (ATP synthase F1 subunit delta)
- ATP5MJ (ATP synthase membrane subunit j)
- B4GALT7 (beta-1,4-galactosyltransferase 7)
- BBX (BBX high mobility group box domain containing)
- BEX4 (brain expressed X-linked 4)
- BMP7 (bone morphogenetic protein 7)
- BRCA2 (BRCA2 DNA repair associated)
- BTD (biotinidase)
- C3 (complement C3)
- CASP1 (caspase 1)
- CASP2 (caspase 2)
- CD164 (CD164 molecule)
- CD3E (CD3 epsilon subunit of T-cell receptor complex)
- CDCP1 (CUB domain containing protein 1)
- CEACAM5 (CEA cell adhesion molecule 5)
- CETN1 (centrin 1)
- CLEC1B (C-type lectin domain family 1 member B)
- COX5A (cytochrome c oxidase subunit 5A)
- CREBBP (CREB binding lysine acetyltransferase)
- CSTF1 (cleavage stimulation factor subunit 1)
- DCAF6 (DDB1 and CUL4 associated factor 6)
- DPT (dermatopontin)
- EDA (ectodysplasin A)
- EPRS1 (glutamyl-prolyl-tRNA synthetase 1)
- FAM53B (family with sequence similarity 53 member B)
- FFAR2 (free fatty acid receptor 2)
- FKBP2 (FKBP prolyl isomerase 2)
- FXYD6 (FXYD domain containing ion transport regulator 6)
- FXYD7 (FXYD domain containing ion transport regulator 7)
- FZD9 (frizzled class receptor 9)
- GOLGB1 (golgin B1)
- HADHA (hydroxyacyl-CoA dehydrogenase trifunctional multienzyme complex subunit alpha)
- HGFAC (HGF activator)
- HOXA10 (homeobox A10)
- HOXB8 (homeobox B8)
- HS6ST1 (heparan sulfate 6-O-sulfotransferase 1)
- IL21R (interleukin 21 receptor)
- ITGB3BP (integrin subunit beta 3 binding protein)
- KCNA6 (potassium voltage-gated channel subfamily A member 6)
- KIAA0509
- KXD1 (KxDL motif containing 1)
- LYRM9 (LYR motif containing 9)
- NIPSNAP2 (nipsnap homolog 2)
- PLSCR1 (phospholipid scramblase 1)
- PPP1R16B (protein phosphatase 1 regulatory subunit 16B)
- PPP1R17 (protein phosphatase 1 regulatory subunit 17)
- RAB11B (RAB11B, member RAS oncogene family)
- RBCK1 (RANBP2-type and C3HC4-type zinc finger containing 1)
- RFX5 (regulatory factor X5)
- SLC19A4P (solute carrier family 19 member 4, pseudogene)
- STX1A (syntaxin 1A)
- TBPL1 (TATA-box binding protein like 1)
- TNFRSF4 (TNF receptor superfamily member 4)

Gene list: CPC019 A375 6H-BRD-K88278225-10.0
